Gene list: CRCGN015_MCF10A.TP53.M_24H:D03
Species: Homo sapiens
Database: Harmonizome dataset Carcinogenome Chemical Perturbation Carcinogenicity Signatures
Description: serotonin 11.11 um perturbation at 24 h in MCF10A.TP53.M (Carcinogenome)
Set type: small molecule perturbation
Association: gene-small molecule perturbation associations by differential expression of gene following small molecule perturbation
Measurement: gene expression by L1000 assay

Increased expression (207):
SPAG4, CASP2, AGR2, MTA2, SSR3, ADO, CXCR4, MDM4, STT3A, NUTF2, MAST2, EIF2S3, MAMLD1, ANO10, STX4, RBBP5, SPATA6, RNF139, PLEKHA2, COMP, ACTR8, SNRNP40, CAPN5, PPM1H, PCCA,
OPCML, OSTF1, SMU1, FKBP14, LYN, PPP3R1, NKAPD1, ZNF365, PTPRS, PRR5L, STK17B, KLRC1, PDZD8, RAMP1, CTNNB1, BBS10, CEPT1, THRAP3, ADAM17, KLRC3, BRINP3, NDP, CCL2, RIT2, STRN3,
CILK1, SPATA20, CHODL, ZNF652, BATF3, TTC12, SLC6A1, LSAMP, GPR17, PTPRE, KRT19, ZNF529, KRT36, CEBPD, FAM131B, MOCS3, PEDS1, TP53, PID1, CSTF2T, VIL1, STK10, AMFR, NRBF2, ZNF329,
MEGF8, AOC1, ABCB1, PRR3, STAT2, CCL24, IL19, LGMN, HRC, TWSG1, SPDEF, ZNF286A, CA10, KCNJ14, FAM168A, HIGD1B, HBA1, RRAGB, LEMD3, SLC36A1, ASB1, NUP155, GLIPR1, IL9, ATRNL1,
SEL1L3, REG1B, LRP3, ASTN1, KLRC4, MED18, MTM1, JOSD1, IMPACT, IL26, TMLHE, MYH7B, TAF2, DPY19L1, DEFA5, SNTG1, GSR, CASP6, MAP3K1, LSM12, FLOT2, HNRNPL, DBF4B, AKAP3, PIAS3,
CNIH3, PIK3C2B, RNF170, CASP8, REL, DENND5B, ACSL5, DCAKD, MAP2K6, SMPX, DEFA6, INSL6, JMJD1C, CD160, AGK, ZNF415, TERF2, GARRE1, PRR16, ANKRD44, COPG1, KCNIP1, KLRD1, ATP1B2, APLP2,
SOCS5, ZFP91, SSPN, HOXC5, DACT1, COX6A2, CYP2F1, HNRNPH1, PKN1, SERPINA1, TYROBP, SLC16A4, ZFC3H1, NLGN1, GPX5, RNF32, SIRT3, MMP26, RSF1, ZNF667, ZCCHC10, NRXN2, PRPF39, B3GALT2, APOBEC1,
ATP6V1G2, GOLGA8A, SEMA5A, FGF20, NR2F1, TRIM68, TMBIM4, PDE12, NME5, TBL1Y, TRIL, LCT, SLC16A2, HBB, SENP7, FGF14, KLHL35, ZNF813, ANKRD36C, TBC1D31, GNL3L, FGD2, CDKAL1, KIR3DL2, SLC47A1,
MYH7, TULP2, SPATA31C1, TRIM24, SPACA9, FHL5, INCENP

Decreased expression (80):
- KIF14 (kinesin family member 14)
- PCNA (proliferating cell nuclear antigen)
- PMM2 (phosphomannomutase 2)
- DNAJA3 (DnaJ heat shock protein family (Hsp40) member A3)
- LAP3 (leucine aminopeptidase 3)
- HMG20B (high mobility group 20B)
- TRAPPC3 (trafficking protein particle complex subunit 3)
- SNX5 (sorting nexin 5)
- MTHFD1 (methylenetetrahydrofolate dehydrogenase, cyclohydrolase and formyltetrahydrofolate synthetase 1)
- ITPA (inosine triphosphatase)
- RPS5 (ribosomal protein S5)
- ZNF133 (zinc finger protein 133)
- ATP6V1D (ATPase H+ transporting V1 subunit D)
- SNRPB2 (small nuclear ribonucleoprotein polypeptide B2)
- TARBP1 (tRNA guanosine 2 -O-methyltransferase TARBP1)
- SECISBP2 (SECIS binding protein 2)
- HAT1 (histone acetyltransferase 1)
- NOP10 (NOP10 ribonucleoprotein)
- CD34 (CD34 molecule)
- HMOX2 (heme oxygenase 2)
- VTI1B (vesicle transport through interaction with t-SNAREs 1B)
- VAT1 (vesicle amine transport 1)
- TLK2 (tousled like kinase 2)
- SNRPB (small nuclear ribonucleoprotein polypeptides B and B1)
- PDXDC1 (pyridoxal dependent decarboxylase domain containing 1)
- RBM47 (RNA binding motif protein 47)
- ACAA1 (acetyl-CoA acyltransferase 1)
- MGRN1 (mahogunin ring finger 1)
- SNRPN (small nuclear ribonucleoprotein polypeptide N)
- TMEM230 (transmembrane protein 230)
- PAM16 (presequence translocase associated motor 16)
- AVPI1 (arginine vasopressin induced 1)
- LAMTOR5 (late endosomal/lysosomal adaptor, MAPK and MTOR activator 5)
- SEC23B (SEC23 homolog B, COPII component)
- ATP6V1E1 (ATPase H+ transporting V1 subunit E1)
- NPLOC4 (NPL4 homolog, ubiquitin recognition factor)
- CASP8AP2 (caspase 8 associated protein 2)
- SLC31A2 (solute carrier family 31 member 2)
- TMEM208 (transmembrane protein 208)
- HSPA4L (heat shock protein family A (Hsp70) member 4 like)
- NDUFAF4 (NADH:ubiquinone oxidoreductase complex assembly factor 4)
- POLR3K (RNA polymerase III subunit K)
- SCYL3 (SCY1 like pseudokinase 3)
- CA2 (carbonic anhydrase 2)
- COTL1 (coactosin like F-actin binding protein 1)
- ATP6V0C (ATPase H+ transporting V0 subunit c)
- CARHSP1 (calcium regulated heat stable protein 1)
- PYGB (glycogen phosphorylase B)
- CSTF3 (cleavage stimulation factor subunit 3)
- CDS2 (CDP-diacylglycerol synthase 2)
- ZNF219 (zinc finger protein 219)
- CLTB (clathrin light chain B)
- CDK2AP1 (cyclin dependent kinase 2 associated protein 1)
- PARN (poly(A)-specific ribonuclease)
- ASPM (assembly factor for spindle microtubules)
- CRLF1 (cytokine receptor like factor 1)
- CXCL9 (C-X-C motif chemokine ligand 9)
- ESF1 (ESF1 nucleolar pre-rRNA processing protein)
- SRMS (src-related kinase lacking C-terminal regulatory tyrosine and N-terminal myristylation sites)
- CALML5 (calmodulin like 5)
- PANK2 (pantothenate kinase 2)
- ZC3H7A (zinc finger CCCH-type containing 7A)
- DDRGK1 (DDRGK domain containing 1)
- RHOB (ras homolog family member B)
- ACBD4 (acyl-CoA binding domain containing 4)
- DUSP6 (dual specificity phosphatase 6)
- SH3GL1 (SH3 domain containing GRB2 like 1, endophilin A2)
- ATOX1 (antioxidant 1 copper chaperone)
- GLYR1 (glyoxylate reductase 1 homolog)
- STXBP2 (syntaxin binding protein 2)
- GSTO1 (glutathione S-transferase omega 1)
- METTL22 (methyltransferase 22, Kin17 lysine)
- OGDHL (oxoglutarate dehydrogenase L)
- DND1 (DND microRNA-mediated repression inhibitor 1)
- LOC107986346 (mitochondrial import receptor subunit TOM7 homolog)
- MRPL34 (mitochondrial ribosomal protein L34)
- ECSIT (ECSIT signaling integrator)
- UBE3C (ubiquitin protein ligase E3C)
- PAQR4 (progestin and adipoQ receptor family member 4)
- SEC61B (SEC61 translocon subunit beta)
